# CPC018 NPC 24H-u0126-10.0

Organism: Homo sapiens
Source: Enrichr library LINCS L1000 Chem Pert
Set type: genes differentially expressed after treatment with a drug or compound
Resource: https://clue.io/

Up-regulated or higher (25):
- NFX1 (nuclear transcription factor, X-box binding 1)
- OXA1L (OXA1L mitochondrial inner membrane insertase)
- ZNF91 (zinc finger protein 91)
- ICAM1 (intercellular adhesion molecule 1)
- BRAP (BRCA1 associated protein)
- REEP4 (receptor accessory protein 4)
- CEP76 (centrosomal protein 76)
- ST6GALNAC2 (ST6 N-acetylgalactosaminide alpha-2,6-sialyltransferase 2)
- BNC2 (basonuclin zinc finger protein 2)
- RPA1 (replication protein A1)
- ECEL1 (endothelin converting enzyme like 1)
- CACNA1I (calcium voltage-gated channel subunit alpha1 I)
- TMEM97 (transmembrane protein 97)
- NRIP1 (nuclear receptor interacting protein 1)
- HDGFL3 (HDGF like 3)
- ATP5MJ (ATP synthase membrane subunit j)
- CDK10 (cyclin dependent kinase 10)
- FGA (fibrinogen alpha chain)
- NPEPL1 (aminopeptidase like 1)
- BSDC1 (BSD domain containing 1)
- PRKACA (protein kinase cAMP-activated catalytic subunit alpha)
- GREM2 (gremlin 2, DAN family BMP antagonist)
- GNG5 (G protein subunit gamma 5)
- CLCNKB (chloride voltage-gated channel Kb)
- ABHD2 (abhydrolase domain containing 2, acylglycerol lipase)

Down-regulated or lower (56):
ABR, ACSBG1, AKT1, ALDH9A1, ALDOA, ALOX5AP, ANK2, ARID3B, ARSD, ATF5, ATP2C1, B4GALT7, BCLAF1, BHLHE40, BMP3, BMP7, CA4, CCDC91, CCHCR1, CDKN1C, CDKN2D, CEBPD, CLEC1B, CUL3, DDX31,
DIRAS3, DLEC1, DNASE2, DOCK6, DPT, EDEM1, EZH2, GAPDH, HDAC6, HNRNPH2, IL27RA, INPP4A, JPT2, KCNK5, KRIT1, MARS1, MFSD1, NEU2, NRF1, NRSN2, NRTN, NUP188, PREPL, PRNP, PROM1,
QKI, TM4SF1, TMEM156, UTP14A, XK, ZNF586
